BB-87-YF54_0.01uM
Homo sapiens, Harmonizome dataset NIBR DRUG-seq U2OS MoA Box Gene Expression Profiles

Dose=0.01uM, 2-[(6-Methylpyridin-2-yl)carbamoyl]-4-(trifluoromethyl)benzoic acid (Novartis, 72947482)

Link: https://pubchem.ncbi.nlm.nih.gov/compound/72947482
Set type: drug perturbation
Association: gene-drug perturbation associations by differential expression of gene following drug perturbation
Measurement: gene expression by RNA-seq

Increased expression (4):
- RBP1 (retinol binding protein 1)
- THOC6 (THO complex subunit 6)
- DMD (dystrophin)
- PDE4C (phosphodiesterase 4C)
